Organism: Homo sapiens
Source: Harmonizome dataset Carcinogenome Chemical Perturbation Carcinogenicity Signatures
Set type: small molecule perturbation
Association: gene-small molecule perturbation associations by differential expression of gene following small molecule perturbation
Measurement: gene expression by L1000 assay

Increased expression (26):
NOTCH1, LCN2, CHN1, CIAO3, HOXA10, CLPX, RELB, AMDHD2, TIAM1, PACSIN3, STK10, P4HTM, GPER1, LYN, PLSCR1, ABCC5, CEBPZ, WASF3, DCUN1D1, SLCO1C1, DYRK3, TCTA, SRC, UFM1, EIF2S2,
GNG4

Decreased expression (23):
IARS2 PGRMC1 SLC7A5 TES NT5DC2 MAP4K4 CASP7 HERPUD1 RALA ERC2 OXA1L ETFB LSM5 CCNB1 CCNB2 ABCF1 CRK CXADR H2AC7 H2BC9 NRIP1 TNFRSF11A MSH5

Set: CRCGN013_HEPG2_24H:H10
1-[2,2-dichloro-1-(4-ethylphenyl)ethyl]-4-ethylbenzene 5.08 um perturbation at 24 h in HEPG2 (Carcinogenome)
